# FLT1

Organism: Homo sapiens
Source: CM4AI KOLF21J CRISPRi Gene Perturbation Atlas, Harmonizome

Up-regulated genes (184):
FAM90A26, CXCL14, CFAP47, GABRR1, IGFL2, NUTM2A, MT1A, DNAJC25, CLEC4E, PDZD9, GJB3, MAPK11, ITPRID2, ATP5F1E, RPA2, TAS2R31, APOBEC3H, MAB21L1, DERPC, ITGAL, KLF4, HAL, CHCT1, NTF4, UPK3A,
TMEM86A, FAM222B, FCMR, TNFSF15, CCDC38, CXCR2, PRRG3, OVCH2, BHLHA9, C6orf118, ADTRP, AMHR2, TEX36, SLC22A11, SLC22A9, OR52N4, SLC26A4, CSMD2, OLFM4, SIM1, CFAP61, TRPV3, CD80, ANKK1, RGCC,
DLK2, WT1, FAM246C, MR1, MEIKIN, DEPP1, FLACC1, MCOLN3, GABRR3, TESPA1, GMFG, PTGDR2, IZUMO3, KLHL1, MIP, RNF167, GCNT3, SBSN, LVRN, ZNF556, TMEM71, CCDC83, MEDAG, ALDH3B1, SERPINA9,
VTCN1, ANXA2R, POTEI, PCDH8, AVP, CLEC18A, TMPRSS11F, STEAP4, BLNK, FMOD, DRD3, SCNN1D, PRSS54, SMLR1, SCN2B, SMIM41, DPF2, KRT3, PHACTR3, FUT3, SLIRP, GOLGA8M, ALAS2, SPRR2F, OR14A16,
CLEC4D, TAFA3, SPATA9, TEKT2, CSRP3, PRSS55, RAB36, ATP6V0B, DEFB124, APOL1, NDRG1, CSF1R, PHLPP1, GPR150, SF3A2, LAMB4, TM4SF1, MSMP, LOC107986837, VWC2L, HMGB2, FLOT1, TPTE, CPA2, KCNRG,
CHST5, MAGEA2, RELN, CCR10, ACE2, LHFPL7, CFAP97D2, SPRN, CRYBA1, ABRA, DYRK2, NTRK1, THEMIS, FREM2, PSD2, PSORS1C2, LOC124900467, NCKAP5L, RNF183, GABRA4, RAMP1, KCNJ1, PABPC1L2B, LPA, TUT7,
C10orf67, SLC7A4, TTC39B, ZP1, ALDOB, FBLN7, FCGR2A, PTGER4, OR2L2, AXIN2, STAB1, CATSPERZ, RPP30, AGT, LCN2, ANXA13, CLEC4G, SH3GL3, NXT1, SLC22A16, VN1R1, INTS14, SPMIP2, SMIM39, SMIM17,
RRAGC, DENND2B, SIPA1L3, LY6G6C, HAS1, TAS1R2, KLHL34, TSSK1B, SIRT4
